# Expression In PC12 Cells With nonSUMOylatable AR112Q (KRKR) Upon Ligand Stimulation GSE50383

Organism: Homo sapiens
Source: Enrichr library HDSigDB Human 2021
Set type: gene signatures collected for Huntington's disease research
Resource: https://www.hdinhd.org/

Genes (298):
ABCD3, ABCG4, ABHD10, ABLIM2, ADAMTS9, ADARB1, ADCYAP1R1, ADGRA2, ADPRS, AGL, ALDH9A1, AMD1, ANKH, ANKRD50, ANO6, AR, ARAF, ARFGAP3, ARHGAP12, ARHGAP44, ARL8B, ARRDC4, ATP1A3, ATP2B4, ATP7A,
ATXN7L1, AVL9, AZIN2, BAHD1, BAIAP2, BMPR2, BOK, BPHL, BRINP2, BTRC, BUB3, C1GALT1, C8orf44-SGK3, CA12, CACNA1H, CADM1, CADPS, CARMIL1, CBLN1, CCDC134, CCDC66, CD160, CD24, CDC37L1, CDH2,
CDH22, CDK19, CDK8, CDKN1B, CDON, CEBPB, CELF3, CHRFAM7A, CHRNA7, CHST1, CLCN3, CLIC3, CLMN, CPEB1, CSDC2, CTNNAL1, CTXN1, CYTH3, DAAM1, DAPK1, DBT, DDHD1, DGKH, DGKQ, DIP2B,
DIPK2A, DISP3, DLGAP3, DLX3, DNAJB1, DOCK9, DOP1B, DUSP1, DUSP16, E2F3, E2F8, EDEM1, EDEM3, EFNB3, EIF2AK4, EML6, ENAH, ENTPD3, EPHA8, ERI2, ERN1, ETS2, EXOC6B, FADS2, FADS3,
FAM53A, FAM78A, FANCI, FBLN1, FBRSL1, FBXO25, FBXO28, FLVCR1, FUT8, FZD4, GADD45G, GALNT1, GCGR, GCLM, GINS1, GK5, GMDS, GNA12, GNPAT, GOLGA4, GTF2F2, GUCY1A1, GYG1, HACD3, HAND2,
HCN4, HEY1, HK2, HRH3, IER5L, INPP5A, ISCA2, JUN, KCNIP3, KCNK12, KCNMA1, KCNN3, KCNQ3, KCTD16, KCTD6, KDM4B, KIF26A, KIF26B, KLF10, KRT18, KRT76, KRTAP10-1, KRTAP10-10, KRTAP10-11, KRTAP10-12,
KRTAP10-2, KRTAP10-3, KRTAP10-4, KRTAP10-5, KRTAP10-6, KRTAP10-8, KRTAP10-9, L1CAM, LARGE1, LGR5, LIX1, LMO1, LRRC1, LSM11, MAB21L1, MED25, MEGF11, MEIS1, MESD, MFSD2A, MIR181C, MIR218-2, MIR30B, MYBL2, MYCN,
MYT1, NARS1, NAV2, NEK6, NEU1, NFKBIA, NIPSNAP2, NKD1, NMD3, NPY1R, NRBP2, NRG2, OLFML3, OTULINL, PAQR3, PDCD6IP, PDE10A, PHLDB2, PHOX2A, PLA2G12A, PLEK2, PLP2, PLXNA1, POLE, POLQ,
POLR3B, PPARD, PPFIA2, PPFIBP1, PPM1L, PREX2, PRPH, PRSS53, PRUNE2, PSMD5, PTPRD, PTPRF, QSOX1, RAB31, RAB3GAP1, RAD51C, RAPGEF2, RBM7, REXO5, RGS4, RHBG, RHOB, RHOBTB3, RIDA, RNF130,
RNF217, RNF222, ROGDI, RPL4, SCN3B, SCRIB, SCUBE1, SEC22B, SEMA4C, SESN1, SETD7, SEZ6, SEZ6L, SGK3, SH3RF1, SIPA1L1, SIRPA, SIRPB1, SIRPG, SLC18A1, SLC18A3, SLC29A4, SLC31A1, SLC44A4, SLC4A7,
SLC7A5, SLC7A6, SLC8A2, SORT1, SPNS2, SPSB4, SRGAP3, SRM, SRP72, SRRT, STK32A, STX3, STXBP5L, SYN2, SYNM, SYT1, SYT17, TAGLN3, TAPT1, TBC1D16, TDRP, TEX2, TGFB3, TIPARP, TLE3,
TLNRD1, TMEM147, TMEM181, TMEM185A, TMEM38A, TP53BP2, TPBGL, TUB, TXNIP, UNC5C, UXS1, VAPA, VASH2, WDR1, WNK2, ZFAND3, ZFAND5, ZFP36, ZFPM1, ZNF189, ZNF410, ZNRF3, ZSWIM5

Study: GSE50383
